Gene list: AC013394.2-ASO_G0272888_AD_10-DEGs
Species: Homo sapiens
Database: Enrichr library FANTOM6 lncRNA KD DEGs
Set type: genes differentially expressed after knockdown, knockout, mutation or overexpression of the named gene
Resource: https://fantom.gsc.riken.jp/6/

Down-regulated or lower (8):
- MDK (midkine)
- DAAM2 (dishevelled associated activator of morphogenesis 2)
- IP6K1 (inositol hexakisphosphate kinase 1)
- CYB561 (cytochrome b561)
- XPOT (exportin for tRNA)
- SERPING1 (serpin family G member 1)
- CCDC8 (coiled-coil domain containing 8 subunit of 3M complex)
- MIR4514 (microRNA 4514)
